Organism: Homo sapiens
Source: Enrichr library RummaGEO DrugPerturbations 2025
Set type: genes differentially expressed after treatment with a drug or compound
Resource: https://rummageo.com/

Up-regulated or higher (314):
ABAT, ABI2, ACADVL, ACD, AFDN, AK9, ALOX5, ALPK3, ANP32D, AOC1, APOL4, APOLD1, ARHGAP20, ARHGEF25, ARTN, ASXL1, ATF5, ATOSB, AZU1, BAMBI, BEST4, BICC1, C16orf46, C16orf86, C1QTNF3,
C21orf140, C4orf54, CABIN1, CACNA2D4, CCDC120, CCDC13, CCDC196, CCNL2, CD37, CD52, CD6, CDC42EP1, CEACAM19, CEP126, CERS6, CFAP36, CFAP44, CFAP45, CHD3, CHST14, CHURC1-FNTB, CIB2, CIMAP1B, CIRBP, CLOCK,
CLTCL1, CMIP, COQ10A, CRAMP1, CREBL2, CRMP1, CST7, CTDSP1, CTNND1, CTSH, CYP17A1, CYP2C8, CYP4F2, DAPK2, DAPL1, DENND2A, DHRS1, DMRTC1B, DNASE1L1, DPRX, DSCAML1, DSE, DUSP16, DUSP8, DVL3,
DYNC2LI1, EFCAB13, EML3, ENPEP, ENTREP3, EVA1C, EVC, EXTL2, FAM204A, FAM216A, FAM43B, FBXO10, FCGBP, FILIP1L, FOXD1, FOXP1, FRS3, FTO, FUZ, GANC, GFPT2, GGT7, GLRA3, GNAQ, GNG5B,
GNPTG, GOLGA8A, GOLGA8B, GPAT2, GPC3, GPR137C, GPX3, GPX7, GRAMD2B, GRK1, GSAP, GSG1, GTF2IRD2B, GZMM, H3C7, HEATR6, HECTD4, HERC1, HMGA2, IFT80, IFT81, IL22, INTS3, IRF9, ITK,
JADE2, KATNIP, KCNJ15, KCNT1, KDM5D, KIAA0513, KLHL23, KRABD3, LDLRAD2, LGALS1, LOC102724428, LPIN2, LRRC8E, LRRK2, LY86, MAGEB3, MAGED4, MAML2, MAN2A2, MAN2B2, MAP3K15, MAP3K3, MAP3K9, MAP4K2, MARCHF8,
MBTPS1, MED12, MINDY1, MINK1, MINPP1, MLLT11, MLXIP, MOAP1, MRO, MTFR1L, MTMR2, MYH10, MYLK4, MYO18A, NANOS1, NAPB, NAT14, NOD2, NOL9, NPEPL1, NPRL2, NR1H4, NYNRIN, NYX, OCM,
OGDHL, OMG, OR1L8, OR2C1, OR2T7, OR4F15, ORMDL1, OSBPL10, OTUD7B, P3H4, P4HA2, PACS1, PAMR1, PAQR8, PAX6, PBX2, PCED1A, PIMREG, PLD2, PLEKHM1, PLOD1, PLXNA3, PLXNB1, PON2, POU2AF1,
POU2AF2, POU2AF3, POU5F1B, PPARD, PPM1M, PPP2R2C, PRCP, PRMT2, PRSS55, PRXL2B, PSD4, PTCHD4, PTCRA, PTGES3L, PTGES3L-AARSD1, QPRT, RAB3IL1, RALGDS, RGL2, RGS18, RNF112, RNF169, RORA, SAXO2, SCAMP5,
SCG5, SCO2, SCRN1, SEMA4B, SGCE, SGSM2, SGSM3, SH3BP1, SHF, SLC22A4, SLC35H1, SLC38A6, SLC5A12, SLC6A11, SMIM10L2B, SNX21, SNX24, SORT1, SPACA7, SPAG8, SPDYC, SPDYE12, SPIN2B, SPIN3, SPINK7,
SPMIP1, SPOCK2, SRGAP2, ST18, STK32B, STPG4, SULT1E1, SUN2, SUPT7L, SUSD1, SYCE1L, SZT2, TARM1, TCTN2, TEAD3, TELO2, TERB1, TEX52, TFF2, TMEM116, TMEM14C, TMEM185A, TMEM198, TMEM234, TMEM59L,
TMEM67, TMEM9, TMEM94, TOM1L2, TRANK1, TRIM71, TRPS1, TRPV1, TRPV3, TUBG2, UAP1L1, UBE2E2, USP25, VAMP2, VPS39, VPS9D1, VWF, WDR88, WDR97, WFDC11, WFDC8, WNK1, WWOX, XYLT2, ZDHHC13,
ZDHHC6, ZDHHC8, ZER1, ZFYVE9, ZNF260, ZNF350, ZNF419, ZNF44, ZNF444, ZNF560, ZNF609, ZNF722, ZNF76, ZNF827

Gene set: GSE128563 2 V 6 VENETOCLAX HUMAN
Study: GSE128563
